# A549 FASUDIL 1ΜM 24H

Organism: Homo sapiens
Source: Enrichr library Sciplex Drug Perturbation Signatures 2025
Set type: genes differentially expressed after treatment with a drug or compound
Resource: https://jaspar.elixir.no/

Up-regulated or higher (500):
SETD5 SLC39A6 DIAPH1 GANAB SLC7A5 SMAD3 TMEM184B FXYD5 LITAF KAT6A ANKLE2 NCBP2 IGF2BP3 ANO10 CCND1 ARMC1 CNOT1 PIK3C2A ESYT2 POTEF TXNL1 CEMIP2 TNPO3 RSL24D1 PDCD6IP
ANKRD28 MSH2 HSPA5 VCP NFIA NRP1 ABCC2 BMP4 RNFT2 ARHGEF12 GGA2 STOX2 RNGTT AFF4 MACF1 CALM1 SFPQ TCERG1 UBE2E2 CUEDC1 MAP3K8 RPLP2 NRCAM DENND5B DNAH14
INSR MYOF CLN6 LDHA BLTP3B ASXL2 NUP153 ITPR2 AREG DST MRTFA EPAS1 KIF11 RNF111 AKR1C2 ZNF777 JARID2 ACACA IL13RA1 TMCO1 ANLN TBL1XR1 NCEH1 GPC6 POLH
WDPCP HMGA1 ANKRD30A MYADM NCS1 NARS1 REEP5 ECE1 SOS2 SCAI SRSF10 STXBP1 NIPBL GAPDH NEBL FOXJ3 ZNF609 COL5A2 PALS2 EIF6 TBCE MCM6 KDELR1 WDR45B NCLN
WNT7B PARPBP SLC7A7 IQGAP2 TMEM41B CEBPZ AKR1B1 SLX4IP ATXN10 ALDH1A1 SLC25A3 GRAMD1A AXIN1 MKI67 ABTB3 D2HGDH LRP8 HMGB1 SOD1 EPB41L2 PSME3IP1 FBXO34 HMGCS1 MBOAT7 KATNIP
UGDH SCD CLPTM1 CDK8 VPS72 EXOC4 TIMM13 MTHFD1L ARID2 ITFG2 MED27 EHD2 GIPC1 GMEB1 KRT7 RRP36 AGPAT5 EXOC6 PSMD1 NR2C1 FARS2 PEX26 TESC PCDH9 ARSK
S100A10 HERC4 DIAPH2 PBX1 LYPLA1 WBP11 LSAMP SPPL3 AKR1C3 IDI1 NFE2L1 ZMAT4 YBX3 SACK1D DMD POLA2 CELF1 NQO1 METAP1D VPS13D CLASP1 NDUFAF2 MIS18BP1 SLC38A1 RERE
TMTC4 BFAR EPB41L1 EGLN1 STK32B OPN3 SCAF1 PDLIM5 SIK3 SLC16A1 PUM1 TBC1D5 PABPC1 MGST3 MPZL1 PPP4R3B TRMT112 SRSF4 LONP1 CEP290 KIF1B SEPTIN9 VPS35L TPM4 CALR
EXOC3 ATF6 NR2C2 ZBTB38 RFWD3 MKLN1 TOR1AIP2 TSPAN15 PLK1 SYNGR2 USP14 ADPGK RAB2A CD151 HECTD4 NAA20 FAM81A KATNBL1 NUAK2 GALNT14 CORO1B ANXA2 NCOA3 SYNJ2 ALDH3A1
TNFRSF1A AMBRA1 ATAD2B CTPS1 CSNK2A2 H2AC6 MYPOP ASCC1 SHCBP1 ZNF277 CLMN LDHB KPNA2 KRT8 ITPRIPL2 NFX1 ANXA1 PRMT1 ENO1 RPL39 UBAP2 CADM1 TKT AFF1 CNNM4
BCAT2 LMAN2 PPP2R2A KIF18B FANCC ALPK1 HMOX2 PLS3 GAN ATP5MC2 CEP170 DDX17 DOCK4 NCKAP1 SESN2 LSM7 MAP3K5 TAF6 PPP4R1 SOS1 GTF2H3 ATP9B METTL15 SETX TSPAN3
GLG1 SLC7A11 EPB41L4A TYW1 CENPK RALGAPA2 NSD1 TJP1 PUM2 SSR3 KYNU CCM2 DNAJA1 EEF1D PDSS2 PPIG SLC75A1 PRC1 ROBO1 RAB10 ACTN4 PPM1F CAB39 BMP1 FBXL5
HPCAL1 NUP205 UBR4 CDIN1 MYO5A SLC35E3 TIMM9 NXN GPC1 SFXN1 R3HDM2 RTN4 CREM NRIP1 MGST1 TXNDC15 RPRD2 AUTS2 IPO9 CPNE8 NUP54 SPATS2 NUP98 FASN DNAJC10
RNF138 CCNF PPIB KIAA0319L ZCCHC10 FADS2 KCTD1 SLIT3 ACTR3 UBL4A MVK CTSD KDM4B SCAP NDC1 ADAR ITGB5 SUMF2 UTP20 TXLNG ACBD6 AP2A1 PI4KA XIAP LRPPRC
GJD3 KDM4C DIDO1 MCM10 RAPH1 ABCC1 ERRFI1 COXFA4 NETO2 IMP4 ATP2B1 YIPF5 AURKA GLS2 NMNAT1 BMPR1A MMP7 MAPKAP1 NCAPG2 TNS3 NSUN4 B4GALT5 NSD2 CEBPD TUFM
DENR PRKAR1A STARD3 TNKS2 ATAD2 SPINT2 CYBA AFTPH SBNO2 SLF1 SOCS5 MAPK6 CD320 SEMA3C ZC3H3 PKM SCAF8 SLC5A11 BTRC HNRNPUL1 SPTAN1 VPS13B TUBB RPS10 NBEAL1
RCOR3 GAB2 TSR1 GABRB3 ARK2N FKTN SNRPB KRT18 QSOX2 FANCM PHGDH MOB1B WIPI1 MNX1 BRK1 CCDC88A FBXO17 SRMS NAPEPLD VOPP1 PCNT CARNMT1 TEAD4 NR6A1 ARHGAP11B
ASTN2 CCNYL1 LRCH1 SELENOF PRRC2C MUSK NUB1 SLC25A16 PYGO1 IWS1 PTPRK MEF2D ARF4 RAB14 SMC3 TLN2 CENPF AFG2A CISD1 MCM8 LRP12 PLCE1 PLPP3 LRRC23 ZNF652
LUZP1 BSG DOCK3 ZMYM2 TUBB4B XPO1 VMP1 TCF7L2 TRIM66 HEATR1 PDE4B CENPO S100A4 RACK1 ZNF566 MTCL1 UBE4B WNK1 CUL5 ROCK1 GNPTAB AKR1B10 GGH NPLOC4 TAMM41
MLEC CUL1 RBM47 TMSB4X ATP1B1 BICDL1 TANC1 ALDH3A2 MAST2 ITM2B IGFBP4 CNNM1 FLNB PDGFD MIDEAS CAPZB RPL7 PEX6 FNBP4 UBAP2L SNRPA SMYD3 ACYP2 EHHADH UBR5

Down-regulated or lower (500):
AATF ABCC3 ABCC4 ABHD2 ABHD3 ABL2 ACBD3 ADAMTS10 AGAP1 AGR2 AHCY AHCYL2 AHNAK AHNAK2 AKAP13 AKAP9 ALCAM ALDH3B1 ANAPC11 ANKRD11 ANKRD17 ANO6 ANP32B ANTXR1 ANXA13
ANXA4 AP2A2 APP APPBP2 APPL2 APTX AQR ARB2A ARFGEF1 ARHGAP12 ARHGAP26 ARHGAP5 ARID4A ARL15 ARL6IP1 ARPC2 ASAP2 ASPH ATE1 ATL3 ATOSA ATP2A2 ATP6V0A1 ATP7A ATRN
ATRX ATXN1 ATXN2 AVL9 AVPI1 AXL B9D1 BAIAP2L1 BAZ1B BBX BCAS1 BCAS3 BCL2L1 BCL9L BCLAF3 BICC1 BICD1 BICRAL BID BIRC6 BLVRB BPTF BRAF BRD3 CA12
CACNA1D CACNA2D1 CALD1 CALU CAMSAP2 CAPNS1 CBX5 CCDC57 CCDC91 CD2AP CDC25C CDC42SE2 CDC73 CDS2 CDYL CENPP CEP350 CERS6 CHD1L CHPT1 CKAP5 CLIC1 CLIP4 CNOT10 CNTNAP3B
COL4A5 COL4A6 COMMD10 COP1 COPS3 COX5A CP CPLX2 CRADD CRIM1 CRK CSDE1 CSGALNACT1 CSRP1 CYB5B CYP24A1 DAPK1 DARS1 DCAF7 DCAKD DHTKD1 DHX57 DNASE1 DNM1 DNPEP
DOCK5 DSG2 EHBP1 EIF5B ELOF1 ELP3 EML4 ENOSF1 ENSA EPC1 EPS8 ERBB3 ERC2 ERCC6L2 ERN1 ETNK1 EXOC6B EXT1 FA2H FAM107B FAM114A1 FAT1 FBXL17 FBXO16 FBXW4
FCGBP FCHSD2 FGD6 FGG FNDC3A FNDC3B FOSL1 FOXP1 FTL GALK2 GALNT2 GCC2 GCNT3 GDNF GEN1 GFPT1 GGNBP2 GIGYF2 GK5 GLIS3 GMCL1 GMDS GNG12 GOLGA2 GOT2
GPCPD1 GPS1 GTF3C4 GTPBP4 GULP1 H3-3B HACD2 HDLBP HECTD1 HERC1 HGD HIBADH HIP1 HNRNPF HNRNPM IBTK IER5L IGF2BP1 IGFBP3 IL18 IMMP2L INVS IQGAP1 ITFG1 ITGA3
ITSN2 KAT6B KDM6A KIF13B KIFC3 KMT2E KMT5B KRT81 LAMB1 LARP1 LARP1B LCORL LEO1 LHFPL2 LIMCH1 LNPEP LOC112694756 LONP2 LPP LRMDA LRP6 LSM14A LTBP1 MAP1B MAP3K20
MAP4K3 MARCHF7 MARK3 MCPH1 MCU MED13L MEIS3 MGLL MINK1 MLPH MMAB MNT MORC4 MORF4L1 MSH3 MSI2 MTIF2 MTUS1 MUC5AC MYO10 MYO18A MYO1B MYO1D MYO9A MYO9B
NAA35 NAB1 NAP1L1 NAP1L4 NBAS NCOR1 NDUFAF8 NEK7 NEK9 NEO1 NF1 NFATC2IP NINL NLN NONO NOSTRIN NPM1 NRBP1 NRG1 NSMCE2 NSRP1 NT5C2 NTN4 NTRK3 NUMB
NUMBL OCIAD1 OLA1 OSBP OTUD7B P3H2 P4HB PAFAH1B1 PAFAH1B2 PAN3 PAPPA PARD3 PCMTD1 PCNX1 PCSK5 PDE10A PDE4D PDE8A PDIA4 PDS5B PDXDC1 PDXK PER2 PGM2L1 PHF20
PHF21A PHKB PHLPP1 PIP5K1A PITPNA PKN1 PLA2G4A PLCH1 PLD5 PLEKHA5 PLEKHH2 PLEKHM3 PLS1 PM20D1 PMEPA1 POLDIP3 PPP1R9A PPP2CB PPP2R5E PRKACB PRKAR2A PRKCA PRSS3 PSD3 PTBP3
PTGR1 PTK2 PTMA PTPN12 PTPN2 PTPRF PXDN QSER1 R3HDM1 RAB11FIP3 RAB5A RAB6A RAD18 RAD23B RAPGEF1 RARRES1 RBBP8 RBFOX3 RBM25 RBMX RFFL RHOBTB1 RHOF RHPN2 RICTOR
RIN2 RIOK3 RMP64 RNASE3 RNF216 RPL13A RPL18 RPL8 RPLP0 RPS15 RPS18 RPS19 RPS2 RPS3 RPS5 RPS6 RPS6KB1 RRAS2 RRBP1 RSF1 SCAPER SCMH1 SCN8A SDCCAG8 SEC23A
SEPTIN10 SERF2 SERINC1 SETBP1 SETD7 SF3B1 SF3B2 SFMBT1 SH3D19 SH3RF1 SHANK2 SHLD2 SLC20A2 SLC22A23 SLC25A13 SLC27A2 SLC30A9 SLC35D2 SLC38A9 SLC39A11 SMARCA4 SMARCC2 SMG7 SMOC1 SNX2
SNX24 SNX5 SP3 SPATA6L SPATS2L SPG11 SPIDR SPRED1 SPRED2 SPTLC2 SQSTM1 SREK1 SRGAP1 SSR1 SSR2 ST3GAL2 ST6GAL2 ST8SIA4 STRBP STRN3 SUPT16H SYNE2 SYNRG TAOK1 TASOR
TATDN1 TBC1D8 TBC1D9 TFPI TGFBI TGFBR2 TGOLN2 THADA THRAP3 TM9SF3 TMCC1 TMEM131 TMEM135 TMEM156 TMEM51 TMEM65 TMPO TNFRSF10B TNS4 TOP1 TP63 TPD52 TPI1 TPM1 TRA2A
TRAM1 TRAPPC8 TRERF1 TRIP4 TRPM7 TTC13 TTC17 TTC28 TUBA1B TUBA1C TXN2 TXNRD1 UBE2H UBE2K UBE2O UBE3A UBE4A UBTF UGGT1 USP53 USP6NL USP9X VCAN VDAC2 VPS13A
VPS13C VPS8 WDR12 WDR20 WDR43 WDR73 WIPF1 WWC1 WWOX WWP2 WWTR1 XPR1 XRCC4 YAP1 ZBTB20 ZCCHC7 ZFAND6 ZFC3H1 ZKSCAN1 ZNF121 ZNF148 ZNF3 ZNF398 ZSWIM6 ZZEF1
